Organism: Homo sapiens
Source: Enrichr library Table Mining of CRISPR Studies
Set type: hits from tables of published CRISPR screens

Genes (83):
- MIR92B (microRNA 92b)
- MIR216A (microRNA 216a)
- MIR139 (microRNA 139)
- MIR200A (microRNA 200a)
- MIR142 (microRNA 142)
- MIR135B (microRNA 135b)
- MIR100 (microRNA 100)
- MIR130B (microRNA 130b)
- MIR551A (microRNA 551a)
- MIR221 (microRNA 221)
- MIR140 (microRNA 140)
- MIR144 (microRNA 144)
- MIR187 (microRNA 187)
- MIR122 (microRNA 122)
- MIR206 (microRNA 206)
- MIR33A (microRNA 33a)
- MIR203A (microRNA 203a)
- MIR130A (microRNA 130a)
- MIR193B (microRNA 193b)
- MIR20A (microRNA 20a)
- MIR18B (microRNA 18b)
- MIR106B (microRNA 106b)
- MIR155 (microRNA 155)
- MIR125A (microRNA 125a)
- MIR143 (microRNA 143)
- MIR106A (microRNA 106a)
- MIR20B (microRNA 20b)
- MIR214 (microRNA 214)
- MIR200B (microRNA 200b)
- MIR26B (microRNA 26b)
- MIR1306 (microRNA 1306)
- MIR18A (microRNA 18a)
- MIR193A (microRNA 193a)
- MIR146A (microRNA 146a)
- MIR93 (microRNA 93)
- MIR196B (microRNA 196b)
- MIR184 (microRNA 184)
- MIR30B (microRNA 30b)
- MIR27B (microRNA 27b)
- MIR183 (microRNA 183)
- MIR126 (microRNA 126)
- MIR147A (microRNA 147a)
- MIR202 (microRNA 202)
- MIR489 (microRNA 489)
- MIR301B (microRNA 301b)
- MIR210 (microRNA 210)
- MIR96 (microRNA 96)
- MIR19A (microRNA 19a)
- MIR192 (microRNA 192)
- MIR499A (microRNA 499a)
- MIR3618 (microRNA 3618)
- MIR375 (microRNA 375)
- MIR223 (microRNA 223)
- MIR551B (microRNA 551b)
- MIR133B (microRNA 133b)
- MIR182 (microRNA 182)
- MIR217 (microRNA 217)
- MIR132 (microRNA 132)
- MIR25 (microRNA 25)
- MIR212 (microRNA 212)
- MIR107 (microRNA 107)
- MIR455 (microRNA 455)
- MIR152 (microRNA 152)
- MIR23B (microRNA 23b)
- MIR363 (microRNA 363)
- MIR34B (microRNA 34b)
- MIR429 (microRNA 429)
- MIR15B (microRNA 15b)
- MIR190A (microRNA 190a)
- MIR145 (microRNA 145)
- MIR27A (microRNA 27a)
- MIR34C (microRNA 34c)
- MIR33B (microRNA 33b)
- MIR146B (microRNA 146b)
- MIR17 (microRNA 17)
- MIR10A (microRNA 10a)
- MIR451A (microRNA 451a)
- MIR301A (microRNA 301a)
- MIR216B (microRNA 216b)
- MIR34A (microRNA 34a)
- MIR181C (microRNA 181c)
- MIR21 (microRNA 21)
- MIR15A (microRNA 15a)

Set: Supplemental, PMC4817229 (Tablesupplemental)
Study: PMC4817229
